Gene set: Perturb_4878_OE_BCL2L1_SRP131666
Species: Homo sapiens
Database: Harmonizome dataset PerturbAtlas Signatures of Differentially Expressed Genes for Gene Perturbations
Description: OE perturbation targeting BCL2L1 in embryonic stem cell H9 cell line (Study accession: SRP131666) (PerturbAtlas)
Set type: gene perturbation
Association: gene-gene perturbation associations by differential expression of gene A following perturbation of gene B
Measurement: gene expression by RNA-seq

Increased expression (99):
- CDKN1A (cyclin dependent kinase inhibitor 1A)
- ARRB1 (arrestin beta 1)
- ABHD12B (abhydrolase domain containing 12B)
- EIF3M (eukaryotic translation initiation factor 3 subunit M)
- NOL3 (nucleolar protein 3)
- ZDHHC22 (zDHHC palmitoyltransferase 22)
- FAAH (fatty acid amide hydrolase)
- SQLE (squalene epoxidase)
- BBS9 (Bardet-Biedl syndrome 9)
- SCGB3A2 (secretoglobin family 3A member 2)
- SFRP1 (secreted frizzled related protein 1)
- NUCLEOLIN (nucleolin multifunctional protein)
- AGO2 (argonaute RISC catalytic component 2)
- EPCAM (epithelial cell adhesion molecule)
- LARP1 (La ribonucleoprotein 1, translational regulator)
- SRSF1 (serine and arginine rich splicing factor 1)
- NR6A1 (nuclear receptor subfamily 6 group A member 1)
- ACAT2 (acetyl-CoA acetyltransferase 2)
- CTBP2 (C-terminal binding protein 2)
- HIPK1 (homeodomain interacting protein kinase 1)
- INKA2 (inka box actin regulator 2)
- BTG2 (BTG anti-proliferation factor 2)
- PHACTR4 (phosphatase and actin regulator 4)
- TYW1B (tRNA-yW synthesizing protein 1 homolog B)
- HMGCS1 (3-hydroxy-3-methylglutaryl-CoA synthase 1)
- PEG10 (paternally expressed 10)
- FADS1 (fatty acid desaturase 1)
- RPL7 (ribosomal protein L7)
- EIF4B (eukaryotic translation initiation factor 4B)
- CHCHD3 (coiled-coil-helix-coiled-coil-helix domain containing 3)
- CCT2 (chaperonin containing TCP1 subunit 2)
- PRDX4 (peroxiredoxin 4)
- DUSP6 (dual specificity phosphatase 6)
- GLDC (glycine decarboxylase)
- GPM6B (glycoprotein M6B)
- CACYBP (calcyclin binding protein)
- ZFP36L1 (ZFP36 like 1 zinc finger CCCH-type)
- CYP2B6 (cytochrome P450 family 2 subfamily B member 6)
- GNG4 (G protein subunit gamma 4)
- CDV3 (CDV3 homolog)
- SULT1C4 (sulfotransferase family 1C member 4)
- PCYT1B (phosphate cytidylyltransferase 1B, choline)
- SMS (spermine synthase)
- CD24 (CD24 molecule)
- RPL5 (ribosomal protein L5)
- RTRAF (RNA transcription, translation and transport factor)
- PHLPP1 (PH domain and leucine rich repeat protein phosphatase 1)
- SEPHS1 (selenophosphate synthetase 1)
- CNBP (CCHC-type zinc finger nucleic acid binding protein)
- SERBP1 (SERPINE1 mRNA binding protein 1)
- ACTR3B (actin related protein 3B)
- TMSB4X (thymosin beta 4 X-linked)
- SET (SET nuclear proto-oncogene)
- AGO1 (argonaute RISC component 1)
- PAICS (phosphoribosylaminoimidazole carboxylase and phosphoribosylaminoimidazolesuccinocarboxamide synthase)
- ANKRD10 (ankyrin repeat domain 10)
- HHLA1 (HHLA1 neighbor of OC90)
- ATCAY (ATCAY kinesin light chain interacting caytaxin)
- METTL5 (methyltransferase 5, N6-adenosine)
- SCD (stearoyl-CoA desaturase)
- AK4 (adenylate kinase 4)
- BRD3 (bromodomain containing 3)
- EMC4 (ER membrane protein complex subunit 4)
- C13orf42 (chromosome 13 open reading frame 42)
- GTF2F2 (general transcription factor IIF subunit 2)
- USP7 (ubiquitin specific peptidase 7)
- PTMA (prothymosin alpha)
- NEK9 (NIMA related kinase 9)
- NAV1 (neuron navigator 1)
- CHGA (chromogranin A)
- ARHGAP35 (Rho GTPase activating protein 35)
- ATP6V1E1 (ATPase H+ transporting V1 subunit E1)
- CMIP (c-Maf inducing protein)
- DPYSL3 (dihydropyrimidinase like 3)
- SELENOI (selenoprotein I)
- UBE2H (ubiquitin conjugating enzyme E2 H)
- ZNF282 (zinc finger protein 282)
- TTLL5 (tubulin tyrosine ligase like 5)
- KAT7 (lysine acetyltransferase 7)
- NUDCD2 (NudC domain containing 2)
- LITAF (lipopolysaccharide induced TNF factor)
- NOTCH1 (notch receptor 1)
- XRCC5 (X-ray repair cross complementing 5)
- SSBP3 (single stranded DNA binding protein 3)
- HSPD1 (heat shock protein family D (Hsp60) member 1)
- MCM4 (minichromosome maintenance complex component 4)
- HSPA8 (heat shock protein family A (Hsp70) member 8)
- PEBP1 (phosphatidylethanolamine binding protein 1)
- TFRC (transferrin receptor)
- IVNS1ABP (influenza virus NS1A binding protein)
- TMEM97 (transmembrane protein 97)
- KARS1 (lysyl-tRNA synthetase 1)
- PPA1 (inorganic pyrophosphatase 1)
- PSMD11 (proteasome 26S subunit, non-ATPase 11)
- PSMA7 (proteasome 20S subunit alpha 7)
- ATP11A (ATPase phospholipid transporting 11A)
- DPYSL2 (dihydropyrimidinase like 2)
- DRG1 (developmentally regulated GTP binding protein 1)
- HIP1 (huntingtin interacting protein 1)

Decreased expression (100):
- CHAC1 (ChaC glutathione specific gamma-glutamylcyclotransferase 1)
- TAGLN (transgelin)
- AP1M2 (adaptor related protein complex 1 subunit mu 2)
- TRIB3 (tribbles pseudokinase 3)
- SLC7A5 (solute carrier family 7 member 5)
- DUSP23 (dual specificity phosphatase 23)
- HGH1 (HGH1 cochaperone)
- MYL9 (myosin light chain 9)
- IGFBP2 (insulin like growth factor binding protein 2)
- LDHA (lactate dehydrogenase A)
- RBM14 (RNA binding motif protein 14)
- AJUBA (ajuba LIM protein)
- REPIN1 (replication initiator 1)
- VWA1 (von Willebrand factor A domain containing 1)
- RPL39L (ribosomal protein L39 like)
- SRSF7 (serine and arginine rich splicing factor 7)
- CDC42EP1 (CDC42 effector protein 1)
- TOP2A (DNA topoisomerase II alpha)
- CLSTN1 (calsyntenin 1)
- PCBP3 (poly(rC) binding protein 3)
- INHBE (inhibin subunit beta E)
- CMTM3 (CKLF like MARVEL transmembrane domain containing 3)
- BOK (BCL2 family apoptosis regulator BOK)
- FZR1 (fizzy and cell division cycle 20 related 1)
- SREBF1 (sterol regulatory element binding transcription factor 1)
- SLC38A10 (solute carrier family 38 member 10)
- PCK2 (phosphoenolpyruvate carboxykinase 2, mitochondrial)
- POMGNT1 (protein O-linked mannose N-acetylglucosaminyltransferase 1 (beta 1,2-))
- AARS1 (alanyl-tRNA synthetase 1)
- RAB17 (RAB17, member RAS oncogene family)
- NLRX1 (NLR family member X1)
- ARFGAP3 (ARF GTPase activating protein 3)
- AKNA (AT-hook transcription factor)
- SCAMP4 (secretory carrier membrane protein 4)
- MAT2A (methionine adenosyltransferase 2A)
- GSTM1 (glutathione S-transferase mu 1)
- PYCR1 (pyrroline-5-carboxylate reductase 1)
- SLC35A4 (solute carrier family 35 member A4)
- CNOT12 (CCR4-NOT transcription complex subunit 12)
- COL26A1 (collagen type XXVI alpha 1 chain)
- ULK3 (unc-51 like kinase 3)
- BCAS3 (BCAS3 microtubule associated cell migration factor)
- GMFB (glia maturation factor beta)
- SLC35B2 (solute carrier family 35 member B2)
- WDR13 (WD repeat domain 13)
- LEMD2 (LEM domain nuclear envelope protein 2)
- NMD3 (NMD3 ribosome export adaptor)
- SLC1A5 (solute carrier family 1 member 5)
- MAP7D1 (MAP7 domain containing 1)
- WDR54 (WD repeat domain 54)
- KHNYN (KH and NYN domain containing)
- CCNA2 (cyclin A2)
- CAPN5 (calpain 5)
- LRRC40 (leucine rich repeat containing 40)
- MED16 (mediator complex subunit 16)
- COLGALT1 (collagen beta(1-O)galactosyltransferase 1)
- THEM6 (thioesterase superfamily member 6)
- SESN2 (sestrin 2)
- KCNS1 (potassium voltage-gated channel modifier subfamily S member 1)
- FUT1 (fucosyltransferase 1 (H blood group))
- SEMA6C (semaphorin 6C)
- MAP4K2 (mitogen-activated protein kinase kinase kinase kinase 2)
- MEN1 (menin 1)
- MGAT1 (alpha-1,3-mannosyl-glycoprotein 2-beta-N-acetylglucosaminyltransferase)
- ENO2 (enolase 2)
- EIF4EBP1 (eukaryotic translation initiation factor 4E binding protein 1)
- C8orf82 (chromosome 8 open reading frame 82)
- PTDSS2 (phosphatidylserine synthase 2)
- FLOT2 (flotillin 2)
- PUS1 (pseudouridine synthase 1)
- PODXL2 (podocalyxin like 2)
- GPT2 (glutamic--pyruvic transaminase 2)
- SLC3A2 (solute carrier family 3 member 2)
- INTS5 (integrator complex subunit 5)
- SLC43A2 (solute carrier family 43 member 2)
- TMEM222 (transmembrane protein 222)
- PCDH1 (protocadherin 1)
- PTOV1 (PTOV1 extended AT-hook containing adaptor protein)
- BCKDK (branched chain keto acid dehydrogenase kinase)
- SLC1A4 (solute carrier family 1 member 4)
- CCNG1 (cyclin G1)
- EXOC7 (exocyst complex component 7)
- CBX2 (chromobox 2)
- HDHD5 (haloacid dehalogenase like hydrolase domain containing 5)
- PLD2 (phospholipase D2)
- TBC1D13 (TBC1 domain family member 13)
- SUV39H2 (SUV39H2 histone lysine methyltransferase)
- TMTC3 (transmembrane O-mannosyltransferase targeting cadherins 3)
- H2AX (H2A.X variant histone)
- MAST2 (microtubule associated serine/threonine kinase 2)
- BCAR1 (BCAR1 scaffold protein, Cas family member)
- ADAM10 (ADAM metallopeptidase domain 10)
- CDIPT (CDP-diacylglycerol--inositol 3-phosphatidyltransferase)
- NISCH (nischarin)
- ESYT1 (extended synaptotagmin 1)
- TSC22D3 (TSC22 domain family member 3)
- TEF (TEF transcription factor, PAR bZIP family member)
- FHIP1B (FHF complex subunit HOOK interacting protein 1B)
- CROCC (ciliary rootlet coiled-coil, rootletin)
- CLCN7 (Cl-/H+ antiporter 7)
